Organism: Homo sapiens
Source: Harmonizome dataset LINCS L1000 CMAP Signatures of Differentially Expressed Genes for Small Molecules
Set type: small molecule perturbation
Association: gene-small molecule associations by differential expression of gene following small molecule perturbation
Measurement: gene expression by L1000 assay

Increased expression (134):
- 1060P11.3
- ADM (adrenomedullin)
- AREG (amphiregulin)
- ARHGEF2 (Rho/Rac guanine nucleotide exchange factor 2)
- ARMCX1 (armadillo repeat containing X-linked 1)
- ATF3 (activating transcription factor 3)
- BAG3 (BAG cochaperone 3)
- BMP2 (bone morphogenetic protein 2)
- BTG1 (BTG anti-proliferation factor 1)
- BTG2 (BTG anti-proliferation factor 2)
- C7 (complement C7)
- CADM1 (cell adhesion molecule 1)
- CCL20 (C-C motif chemokine ligand 20)
- CCNA1 (cyclin A1)
- CCNL1 (cyclin L1)
- CD24 (CD24 molecule)
- CD55 (CD55 molecule (Cromer blood group))
- CDKN1A (cyclin dependent kinase inhibitor 1A)
- CEP15 (centrosomal protein 15)
- CHAC1 (ChaC glutathione specific gamma-glutamylcyclotransferase 1)
- CITED2 (Cbp/p300 interacting transactivator with ED-rich tail 2)
- CNPY3 (canopy FGF signaling regulator 3)
- CSTA (cystatin A)
- CXCL1 (C-X-C motif chemokine ligand 1)
- CXCL2 (C-X-C motif chemokine ligand 2)
- CXCL3 (C-X-C motif chemokine ligand 3)
- CXCL8 (C-X-C motif chemokine ligand 8)
- CYRIA (CYFIP related Rac1 interactor A)
- DDIT3 (DNA damage inducible transcript 3)
- DDIT4 (DNA damage inducible transcript 4)
- DDX10 (DEAD-box helicase 10)
- DEPP1 (DEPP autophagy regulator 1)
- DLK1 (delta like non-canonical Notch ligand 1)
- DUSP1 (dual specificity phosphatase 1)
- DYRK3 (dual specificity tyrosine phosphorylation regulated kinase 3)
- EPAS1 (endothelial PAS domain protein 1)
- ETS2 (ETS proto-oncogene 2, transcription factor)
- EZR (ezrin)
- FOS (Fos proto-oncogene, AP-1 transcription factor subunit)
- FOSB (FosB proto-oncogene, AP-1 transcription factor subunit)
- FOSL2 (FOS like 2, AP-1 transcription factor subunit)
- FXYD6 (FXYD domain containing ion transport regulator 6)
- GADD45A (growth arrest and DNA damage inducible alpha)
- GADD45B (growth arrest and DNA damage inducible beta)
- GATA6 (GATA binding protein 6)
- GEM (GTP binding protein overexpressed in skeletal muscle)
- GREB1 (growth regulating estrogen receptor binding 1)
- GSDME (gasdermin E)
- GTPBP2 (GTP binding protein 2)
- GULP1 (GULP PTB domain containing engulfment adaptor 1)
- H1-2 (H1.2 linker histone, cluster member)
- H2AC6 (H2A clustered histone 6)
- H2BC12 (H2B clustered histone 12)
- H2BC12L (H2B clustered histone 12 like)
- H2BC5 (H2B clustered histone 5)
- H2BC8 (H2B clustered histone 8)
- H2BC9 (H2B clustered histone 9)
- H3C10 (H3 clustered histone 10)
- HBEGF (heparin binding EGF like growth factor)
- HES1 (hes family bHLH transcription factor 1)
- HLA-DQA1 (major histocompatibility complex, class II, DQ alpha 1)
- HMOX1 (heme oxygenase 1)
- HSPA1A (heat shock protein family A (Hsp70) member 1A)
- HSPA6 (heat shock protein family A (Hsp70) member 6)
- IER5 (immediate early response 5)
- IGL (immunoglobulin lambda locus)
- IL1A (interleukin 1 alpha)
- IL1B (interleukin 1 beta)
- IL6 (interleukin 6)
- INSIG1 (insulin induced gene 1)
- IRF9 (interferon regulatory factor 9)
- JUN (Jun proto-oncogene, AP-1 transcription factor subunit)
- JUNB (JunB proto-oncogene, AP-1 transcription factor subunit)
- KLF11 (KLF transcription factor 11)
- KLF6 (KLF transcription factor 6)
- LAMP5 (lysosome associated membrane protein 5)
- LDLR (low density lipoprotein receptor)
- LDOC1 (LDOC1 regulator of NFKB signaling)
- LGALS3 (galectin 3)
- LMO3 (LIM domain only 3)
- LPAR2 (lysophosphatidic acid receptor 2)
- MAFF (MAF bZIP transcription factor F)
- MDK (midkine)
- MME (membrane metalloendopeptidase)
- MMP1 (matrix metallopeptidase 1)
- MYC (MYC proto-oncogene, bHLH transcription factor)
- NEB (nebulin)
- NEFL (neurofilament light chain)
- NFIL3 (nuclear factor, interleukin 3 regulated)
- NFKBIA (NFKB inhibitor alpha)
- NR4A1 (nuclear receptor subfamily 4 group A member 1)
- NR4A2 (nuclear receptor subfamily 4 group A member 2)
- NRIP1 (nuclear receptor interacting protein 1)
- ORC1 (origin recognition complex subunit 1)
- PEG3 (paternally expressed 3)
- PELI1 (pellino E3 ubiquitin protein ligase 1)
- PHLDA1 (pleckstrin homology like domain family A member 1)
- PIM1 (Pim-1 proto-oncogene, serine/threonine kinase)
- PLXNB2 (plexin B2)
- PMAIP1 (phorbol-12-myristate-13-acetate-induced protein 1)
- PPP1R15A (protein phosphatase 1 regulatory subunit 15A)
- PTGS2 (prostaglandin-endoperoxide synthase 2)
- RGS4 (regulator of G protein signaling 4)
- RIPK2 (receptor interacting serine/threonine kinase 2)
- RPL10 (ribosomal protein L10)
- RRAD (RRAD, Ras related glycolysis inhibitor and calcium channel regulator)
- RYBP (RING1 and YY1 binding protein)
- S100P (S100 calcium binding protein P)
- SAT1 (spermidine/spermine N1-acetyltransferase 1)
- SELE (selectin E)
- SERPINB2 (serpin family B member 2)
- SLC38A1 (solute carrier family 38 member 1)
- SLC3A2 (solute carrier family 3 member 2)
- SLC75A1 (solute carrier family 75 member 1)
- SLC7A5 (solute carrier family 7 member 5)
- SLC7A7 (solute carrier family 7 member 7)
- SNHG32 (small nucleolar RNA host gene 32)
- STAR (steroidogenic acute regulatory protein)
- TBC1D9 (TBC1 domain family member 9)
- TGIF1 (TGFB induced factor homeobox 1)
- TIPARP (TCDD inducible poly(ADP-ribose) polymerase)
- TNFAIP3 (TNF alpha induced protein 3)
- TNFAIP6 (TNF alpha induced protein 6)
- TRIB3 (tribbles pseudokinase 3)
- UPP1 (uridine phosphorylase 1)
- VEGFA (vascular endothelial growth factor A)
- VPS28 (VPS28 subunit of ESCRT-I)
- VTCN1 (V-set domain containing T cell activation inhibitor 1)
- XBP1 (X-box binding protein 1)
- XIST (X inactive specific transcript)
- ZFAND5 (zinc finger AN1-type containing 5)
- ZFP36 (ZFP36 zinc finger CCCH-type)
- ZFP36L2 (ZFP36 like 2 zinc finger CCCH-type)
- ZNF331 (zinc finger protein 331)

Decreased expression (68):
ITM2A, GALNT1, ASPH, MRPS30, PON2, SKP2, TYRP1, PDHX, TFPI, PBK, CDC14B, CDC123, ME1, KANK2, CCNA2, RCN2, CDC25A, FAIM, ABCC4, UBE3C, TFF3, CRYZ, CP, MCAM, PSMD10,
IFITM2, C1S, HOXA10, TNC, CDK1, FBXO3, HOXC10, CRK, TGM2, PGM1, TUBB, DIPK1A, CCND1, LASP1, RPA1, DDX3Y, SKP1, CXADR, PCLAF, LIPA, PXMP2, SORD, TGFBI, MAPKAPK3, B3GNT1,
CDCA4, C1R, SLC9D1, TGFBR2, REEP5, PURA, MMP12, PIP, MRPS2, WSB2, ECI2, PRRC2B, POLR2L, EIF1AY, PTP4A2, CD99, GALNT2, CALU

Gene set: BRD-K43620258_3,5-dichloro-2-hydroxy-N-(2-methoxy-5-phenylphenyl)benzenesulfonamide_PC3_6.0_h_80.0_um
